Gene set: CPC004 HA1E 6H-nsc 663284-10.0
Species: Homo sapiens
Database: Enrichr library LINCS L1000 Chem Pert
Set type: genes differentially expressed after treatment with a drug or compound
Resource: https://clue.io/

Up-regulated or higher (58):
XPNPEP1, ATP5F1D, CAPRIN1, MCTP1, ESR1, HADH, AP2S1, APOF, DENND1C, NMT1, MAPRE3, FAM234B, JPT2, IDS, CTRB2, EPOR, HOXA2, HEMK1, GABRB2, KIF5C, FBXL12, EHD3, SMC1A, PITX3, UTP14A,
ABCA1, ASPHD1, APOE, MARS1, INTS9, C5, RPIA, SYK, GYS1, HCRT, AMDHD2, CDC5L, UBE2C, NCR1, SMNDC1, BNC2, ADCYAP1, YIF1B, BEX4, CREM, KNL1, TMEM97, GPR22, SYNGR3, PTK2B,
HNF4G, PKP3, POU4F2, POLR2I, HDAC6, ACTG1, UBQLN2, CCL25

Down-regulated or lower (72):
- DNAH6 (dynein axonemal heavy chain 6)
- CTTN (cortactin)
- CD86 (CD86 molecule)
- CFAP298 (cilia and flagella associated protein 298)
- DPH2 (diphthamide biosynthesis 2)
- DPYD (dihydropyrimidine dehydrogenase)
- ALDH3B1 (aldehyde dehydrogenase 3 family member B1)
- ADH5 (alcohol dehydrogenase 5 (class III), chi polypeptide)
- CACYBP (calcyclin binding protein)
- NGRN (neugrin, neurite outgrowth associated)
- ATP8A1 (ATPase phospholipid transporting 8A1)
- DPM3 (dolichyl-phosphate mannosyltransferase subunit 3, regulatory)
- EPCAM (epithelial cell adhesion molecule)
- IFT74 (intraflagellar transport 74)
- TP53BP1 (tumor protein p53 binding protein 1)
- C11orf58 (chromosome 11 open reading frame 58)
- HSP90AA1 (heat shock protein 90 alpha family class A member 1)
- GNG12 (G protein subunit gamma 12)
- EDA (ectodysplasin A)
- DDX3X (DEAD-box helicase 3 X-linked)
- SPAG7 (sperm associated antigen 7)
- CALHM2 (calcium homeostasis modulator family member 2)
- CLIC1 (CLIC family member 1)
- ITFG2 (integrin alpha FG-GAP repeat containing 2)
- ACAA1 (acetyl-CoA acyltransferase 1)
- CHN2 (chimerin 2)
- KIAA0509
- CALML4 (calmodulin like 4)
- EMC8 (ER membrane protein complex subunit 8)
- HLTF (helicase like transcription factor)
- DCAF16 (DDB1 and CUL4 associated factor 16)
- FMO2 (flavin containing dimethylaniline monoxygenase 2)
- OXA1L (OXA1L mitochondrial inner membrane insertase)
- AKR7A3 (aldo-keto reductase family 7 member A3)
- PDE4DIP (phosphodiesterase 4D interacting protein)
- XBP1 (X-box binding protein 1)
- CLEC7A (C-type lectin domain containing 7A)
- MAPKAPK2 (MAPK activated protein kinase 2)
- CREBBP (CREB binding lysine acetyltransferase)
- CCL11 (C-C motif chemokine ligand 11)
- DCAF8 (DDB1 and CUL4 associated factor 8)
- EPS8L2 (EPS8 signaling adaptor L2)
- PLEKHH3 (pleckstrin homology, MyTH4 and FERM domain containing H3)
- COL4A3 (collagen type IV alpha 3 chain)
- RECK (reversion inducing cysteine rich protein with kazal motifs)
- NUS1P3 (NUS1 pseudogene 3)
- VCP (valosin containing protein)
- KATNA1 (katanin catalytic subunit A1)
- HLA-DMA (major histocompatibility complex, class II, DM alpha)
- ADK (adenosine kinase)
- DEXI (Dexi homolog)
- HAVCR1 (hepatitis A virus cellular receptor 1)
- DOCK6 (dedicator of cytokinesis 6)
- HEBP1 (heme binding protein 1)
- CD63 (CD63 molecule)
- ATF7IP (activating transcription factor 7 interacting protein)
- CDC25B (cell division cycle 25B)
- HNRNPH2 (heterogeneous nuclear ribonucleoprotein H2)
- APIP (APAF1 interacting protein)
- KCNK5 (potassium two pore domain channel subfamily K member 5)
- BIRC3 (baculoviral IAP repeat containing 3)
- SKP1 (S-phase kinase associated protein 1)
- PSMD9 (proteasome 26S subunit, non-ATPase 9)
- HLF (HLF transcription factor, PAR bZIP family member)
- ARHGEF16 (Rho guanine nucleotide exchange factor 16)
- EGFR (epidermal growth factor receptor)
- ZNF274 (zinc finger protein 274)
- DENR (density regulated re-initiation and release factor)
- KXD1 (KxDL motif containing 1)
- LPGAT1 (lysophosphatidylglycerol acyltransferase 1)
- DTNA (dystrobrevin alpha)
- ATP6V1D (ATPase H+ transporting V1 subunit D)
